# Increased or decreased cancer cell sensitivity to activated cytotoxic T lymphocytes in CT26, cytotoxic T lymphocytes (CTLs)

Organism: Mus musculus
Source: BioGRID ORCS
Library: mTKO (mouseTKO) (CRISPRn, knockout, Cas9)
Format: Pool, positive and negative selection
Genes scored: 19060
Analysis: DrugZ
Hit criterion: Score.2 (FDR) < 0.05
Study: Lawson KA (2020), PMID 32968282

Genes with a positive z-score confer resistance to cytotoxic T lymphocytes upon KO. Genes with a negative score confer sensitivity to cytotoxic T lymphocytes upon KO.

Hits (493):
Cflar, Socs1, Vps4b, Cep55, Fitm2, Map3k7, Arf6, Tecr, Ist1, Atp13a1, Pdcd6ip, Rbck1, Vdac2, Atg101, Rb1cc1, Emc8, Pcyt2, Ptpn2, Ube2n, Rnf31, Bcl2l1, Usp18, Tnfaip3, Icmt, Mcl1,
Emc3, Tmem127, Psmf1, Rab35, Pigk, Steep1, Kif14, Cdc42, Zc3hav1, Gale, Cs, Pdhb, Cmas, Susd6, Atg3, Rgp1, Atg7, Nmnat1, Nadk, Osbpl11, Vps35, Ikbkg, Ippk, Ptar1, Stub1,
Etnk1, Pigx, Pigyl, Chmp2a, Dld, Mpi, Mdh2, Rhoa, Rnf4, Gpaa1, Selenoi, Chmp4b, Srp68, G6pdx, Hgs, Elovl1, Piga, Pigc, Zc3h4, Tbl1x, Tpr, Pkn2, Mgat1, Med25, Emc1,
Arl14ep, Zfx, Itgb5, Zfr, Tab2, Fech, Pdcd10, Srp72, Carm1, Atg12, Emc4, Dnajc13, Lipt1, Tbk1, Pigh, Pigu, Chp1, Ilk, Pced1b, Srm, Cers2, Ufl1, Pigt, S100pbp, Tiparp,
Rer1, Pdha1, Gls, Sin3a, Pabir1, Acsl4, Ubp1, Ric8a, Ufc1, Rnaseh2a, Tapt1, Hexim1, Lsm10, Uxs1, Klf3, Ints5, Pigw, Agps, Rab5c, Phip, Api5, Fis1, Actb, Ybx1, Yipf5,
Srp19, Mark2, Mapk1, Rps26, Gbp2, Elmo2, Ilf2, Pigo, Gclc, Arid2, Cenpi, Cdk1, Vps29, Pak2, Chmp5, Psmd2, Lipt2, Cdk13, Emc6, Atg14, Dscc1, Rbms1, Jmjd6, Vps33a, Mex3a,
Fbxo7, Wipi2, Pigm, Psmb8, Pigl, Tax1bp1, Hdac1, Ogt, Sarnp, Fkrp, Mis18bp1, Peds1, Atmin, Usp37, Rab7, Rif1, Irf2, Caml, Lrp10, Tmem41b, Tab1, Ing3, Gna13, Bcap31, Pi4kb,
Rtel1, Ugp2, Npm1, Bicra, Tmem50a, Ncbp1, Atxn2l, Sptlc2, Cd274, Mybl2, Ppp2r2a, Mia2, Gnpat, Phf6, Ppp2ca, Ric1, Sp3, Rad51, Ubap2l, Tspo, Ptk2, Hspa8, Gins3, Ipmk, Vps18,
Ticrr, Zfp574, Jagn1, Gosr1, Snrnp70, Slbp, Spop, Lsm8, Sec31a, Heatr6, Gss, Prpf40a, Tesc, Chmp7, Slc35b4, Rnaseh2b, Itgav, Adar, Cd2bp2, Ppm1g, Wdr83, Ints6, Mon2, Nop2, Smg7,
Psmg1, Ccdc71l, Pigs, Slc25a1, Otub2, Mtch2, Chic2, Sptlc1, Becn1, Shoc2, Rad51c, Mki67, Srrt, Psmb1, Ccna2, Pik3c3, Pfdn2, Ppp1r8, Prrc2c, Rbfox2, Srp9, Ccnq, Crebbp, Pex1, Pex26,
Nans, Rnaseh2c, Slc25a22, Pcbp2, Hsf1, Psmd1, Lin9, Elob, Hspa13, Utp15, Eri3, Ogfr, Il17rc, Marchf5, 2510039O18Rik, Bltp1, Thap12, Cog7, Phf13, Arhgef7, Prrc2b, Pigb, Ptma, Wwtr1, Rpl37,
Dhx33, Kat2a, Zc3h3, Bcl2, Vps16, Pdxk, Wdr25, Rbbp4, Miip, Med21, Setd1a, Ier3ip1, Psma3, Pigv, Pfdn5, Cad, Smarcb1, Trim28, Pex5, Lias, Cenpm, Traf2, Setdb1, Sec62, Zfp35,
Alas1, Xrcc3, Mta1, Dnajc2, Tgfbr2, Tsga10ip, Odr4, Rab6a, Rbpj, Raf1, Ncor2, Sptssa, Ppp4r2, Pole4, Oasl1, Traip, Ldlrad1, Mnt, Snapc1, Ep400, Ncbp2, Pex16, Hirip3, Itgb1bp2, Clspn,
Cct7, Rtp2, Wtap, Tmem234, Elovl5, Trnau1ap, Slc25a19, Eif2b1, Nipal3, Fntb, Uspl1, Arih1, Exosc7, Traf3, Lin54, Nat10, Yy1, Chmp3, Khnyn, Pgrmc2, Tmem245, Emc2, Tk1, Chtf8, Tex10,
Vps51, Anapc13, Hacd2, Eloc, Prpf8, Snx27, H1f7, Rnmt, Tmem208, Emc7, Elavl1, Btbd9, Vmn1r232, Ndufa13, Prkra, Sod2, Frem1, Sem1, Or5bb12, Cop1, Ccn3, Ppa2, Mettl26, Wiz, Naa10,
Mrpl45, Lamtor2, Rxra, Scml4, Syngr3, Tnfrsf1a, Nploc4, Tardbp, Lamtor4, Rai1, Rpe, Eif4e, Morc2b, Sms, Or10h28, Kmt2a, Srsf7, Npc2, Serac1, Clasrp, Lyset, Fbxw21, Npc1, Glo1, Nxf1,
Dnase1l2, Ccnh, Gins4, Cnot8, Slc25a20, Lamtor1, Prepl, Mast1, Phb2, Ddx10, Mtif2, Prrx1, Zbtb22, Nbr1, Derl2, Zeb2, Nbas, Or51a8, Zbtb35, 1700122O11Rik, Tedc2, Hdgfl2, Psmb6, Atpaf2, Atp5f1a,
Pdia3, Decr2, Dph5, Mtmr2, Eif5b, Gmds, Polr3k, 4933405L10Rik, Tbpl1, Ctcf, Rnft1, Cep43, Atp2c1, Rfc3, Brpf1, Atad3a, Ubr5, Sbp, Gabpa, Prkcsh, Det1, Ndufaf6, Runx2, Actr6, Alg8,
Dnajc8, Rpsa, Stt3a, Rraga, Rpf2, Shmt2, Nxt1, Nrdc, Psme1, Kat6a, Atp5me, Cbfb, Rragc, Psme2, Alg6, Denr, Flcn, Mcts1, Alg5, Calr, Hemk2, Dot1l, Irf1, Mogs, Slc35a1,
Rbm15, Spen, Ifnar2, Zcchc14, Stat2, Irf9, Ifnar1, Erp44, B2m, Tapbp, Erap1, Tap2, Tap1, Jak2, Ifngr2, Ifngr1, Stat1, Jak1

Cells: CT26 (Colonic Cancer Cell Line)
Setup: T cell exposure, 11 Days, cytotoxic T lymphocytes (CTLs)
Phenotype: cell proliferation
